Silenced gene: CCDC14
Species: Homo sapiens
Database: CM4AI KOLF21J CRISPRi Gene Perturbation Atlas, Harmonizome

Up-regulated genes (220):
ABCB11, ABCC9, ADAD1, AGXT2, ALLC, ANKRD33, ANKRD34A, ANKS4B, APOC4, APOH, AQP7, AQP9, ARC, AREG, ARF1, ARL14EPL, ATP5MF, AZIN2, BIRC7, C15orf62, C1orf146, C1QTNF3, C22orf23, CADM3, CALHM3,
CAPS, CARS1, CCDC38, CDH5, CELA3B, CENPV, CFAP65, CHD3, CHRNB2, CHRNB3, CHRND, CIMAP2, CLCA2, CLCNKB, COL17A1, CRYGS, CTXN2, CXCL1, CXCL6, CXCR4, CYP2A6, DAND5, DMBX1, DNAH12, DNAJC22,
DUSP9, DYRK4, EGFL6, EHF, ELOA2, ELOVL6, EMCN, EMP1, EN2, EPHB3, ERG28, ERVFRD-1, ESPNL, EXOC3L4, F2, FNDC7, FOXR1, FRG2C, FXYD4, GABRR1, GADL1, GAGE10, GGT5, GOLGA8N, GPR83,
GRIN1, GSC2, H2AC1, H2BC10, HAO2, HLA-DRB5, HRH4, HTD2, IER3IP1, IFIT1B, IFTAP, IL19, IL36G, ITGA7, JCHAIN, KCNA1, KCNH3, KCNK12, KCTD2, KRT86, LMOD3, LPAR3, LRRC15, LRRC25, LST1,
LTA, LTBP2, LYPD5, MARCHF10, MAS1, MCIDAS, MEIG1, MEOX1, MGAM2, MIP, MKRN2OS, MMP26, MMRN2, MNX1, MOBP, MRPS30, MT1A, MUC22, NAA11, NCR3, NDUFB9, NEUROD2, NFILZ, NPIPA8, NUTM2A,
NXPH3, OLIG1, OPALIN, OR2L2, OR52N5, OSR1, P2RX2, PAGE2, PAGE2B, PCDHGC4, PITHD1, PLEKHD1, PLEKHS1, PLG, POF1B, PRG4, PRRT1B, PRSS41, PSMA8, PTGFR, PTMA, PYCARD, RAB11FIP1, RAX, RC3H2,
RDH11, RNF123, RPL36, RPP14, RPS15, SCGN, SELL, SERPINA12, SETDB2, SFTA2, SFTPB, SGCA, SH3TC2, SIAE, SIGLEC11, SKOR1, SLC17A8, SLC25A44, SLC2A7, SLC30A4, SLC49A4, SLC5A5, SLC6A20, SLC7A13, SLC9C2,
SLITRK1, SMIM28, SMIM45, SPACA5, SPATA31G1, SPDYC, SRC, SRRT, STIM2, STKLD1, SULF1, SYT15, TAF1L, TAGAP, TBP, TEX12, TGM1, TMEM207, TMEM215, TMEM45B, TMEM52B, TMEM71, TMPPE, TNFRSF19, TRAPPC2B,
TRIM74, TSLIG3C, TTLL9, UBB, UPK3A, USP15, UTS2R, VANGL2, VPREB3, WDR62, WFDC8, WNT11, XCL2, XPNPEP2, XRRA1, ZBED3, ZC3H10, ZDHHC18, ZIC4, ZNF366
